Gene list: Uridine_NCI-H460
Species: Homo sapiens
Database: Harmonizome dataset Tahoe Therapeutics Tahoe 100M Perturbation Atlas
Description: Uridine perturbation in NCI-H460 cell line (Tahoe Therapeutics)
Set type: drug perturbation
Association: gene-drug perturbation associations by differential expression of gene following drug perturbation
Measurement: gene expression by RNA-seq

Increased expression (100):
CD55, FN1, MCL1, IGFBP3, PDE3A, SOD2, MYH9, STC1, RPL3, FMNL2, HNRNPU, MSN, PGK1, ITPRID2, HSPA5, HSP90B1, CANX, EPB41L3, BZW1, RASSF8, PYGL, SPTBN1, ERRFI1, FNDC3A, TNIP1,
HERC4, EZR, CRIM1, BNIP3L, SPAG9, MAP4K4, RBPJ, ATP13A3, PDIA6, DYNC1H1, PPP1R15A, SLC44A1, TPM3, AUTS2, BNIP3, LAMC1, CTBP2, NFE2L1, EEF1A1, CUL4B, CTSL, USP9X, AKAP13, ANXA1, SFTPA2,
ELL2, CDH13, ATP2B1, NCOR2, COPA, APP, PRKAR1A, PDIA3, SCD, SMOC1, HNRNPA1, HSPA8, HYOU1, KDM6A, PM20D1, PJA2, LAMB1, KDM3A, PRSS23, AGAP1, SERPINE2, SET, CAMTA1, NCKAP1, TMSB4X,
AKAP12, PDLIM5, RPS2, ZC3H11A, TGFBR1, SMAD2, SLC38A2, ITGB1, HMG20B, LRRFIP1, CXCL5, DOCK5, UBA6, UBR5, CTNNA1, DNER, DDIT4, GRB10, PDGFA, GFPT1, HSP90AB1, FAM107B, CHL1, FAM13A, MXI1

Decreased expression (100):
- GAPDH (glyceraldehyde-3-phosphate dehydrogenase)
- FTL (ferritin light chain)
- HSP90AA1 (heat shock protein 90 alpha family class A member 1)
- TMSB10 (thymosin beta 10)
- RPLP1 (ribosomal protein lateral stalk subunit P1)
- MT2A (metallothionein 2A)
- RPS6 (ribosomal protein S6)
- TXNRD1 (thioredoxin reductase 1)
- CDH11 (cadherin 11)
- RPL12 (ribosomal protein L12)
- CYP1B1 (cytochrome P450 family 1 subfamily B member 1)
- RPS24 (ribosomal protein S24)
- EFNA5 (ephrin A5)
- RPL19 (ribosomal protein L19)
- RPL9 (ribosomal protein L9)
- RPS23 (ribosomal protein S23)
- RPL35A (ribosomal protein L35a)
- RPS8 (ribosomal protein S8)
- RPL31 (ribosomal protein L31)
- VIM (vimentin)
- RPS19 (ribosomal protein S19)
- TFPI2 (tissue factor pathway inhibitor 2)
- RPL23 (ribosomal protein L23)
- RPL37A (ribosomal protein L37a)
- ACTG1 (actin gamma 1)
- ATP5F1B (ATP synthase F1 subunit beta)
- RPLP0 (ribosomal protein lateral stalk subunit P0)
- PSD3 (pleckstrin and Sec7 domain containing 3)
- NRCAM (neuronal cell adhesion molecule)
- RPL26 (ribosomal protein L26)
- PRDX1 (peroxiredoxin 1)
- RPS29 (ribosomal protein S29)
- RPS21 (ribosomal protein S21)
- RPLP2 (ribosomal protein lateral stalk subunit P2)
- PDE10A (phosphodiesterase 10A)
- FTH1 (ferritin heavy chain 1)
- RPL38 (ribosomal protein L38)
- SMYD3 (SET and MYND domain containing 3)
- RPL34 (ribosomal protein L34)
- GRAMD1B (GRAM domain containing 1B)
- RPS13 (ribosomal protein S13)
- RPL36 (ribosomal protein L36)
- RPL37 (ribosomal protein L37)
- AKR1C1 (aldo-keto reductase family 1 member C1)
- RPL11 (ribosomal protein L11)
- RPS14 (ribosomal protein S14)
- COL4A5 (collagen type IV alpha 5 chain)
- RPL13A (ribosomal protein L13a)
- RPS4X (ribosomal protein S4 X-linked)
- S100A10 (S100 calcium binding protein A10)
- RPL17-C18orf32 (RPL17-C18orf32 readthrough)
- NALF1 (NALCN channel auxiliary factor 1)
- RPL32 (ribosomal protein L32)
- RPL36A (ribosomal protein L36a)
- POTEF (POTE ankyrin domain family member F)
- SLC25A5 (solute carrier family 25 member 5)
- NCOA7 (nuclear receptor coactivator 7)
- RPS16 (ribosomal protein S16)
- RPL5 (ribosomal protein L5)
- OSMR (oncostatin M receptor)
- NDRG1 (N-myc downstream regulated 1)
- NUCKS1 (nuclear casein kinase and cyclin dependent kinase substrate 1)
- HSPD1 (heat shock protein family D (Hsp60) member 1)
- RPS12 (ribosomal protein S12)
- ZC3HAV1 (zinc finger CCCH-type containing, antiviral 1)
- VDAC1 (voltage dependent anion channel 1)
- EIF5B (eukaryotic translation initiation factor 5B)
- RPS27 (ribosomal protein S27)
- TBCA (tubulin folding cofactor A)
- PDE4D (phosphodiesterase 4D)
- TM4SF1 (transmembrane 4 L six family member 1)
- SLC7A11 (solute carrier family 7 member 11)
- RPL30 (ribosomal protein L30)
- RPL28 (ribosomal protein L28)
- RPS25 (ribosomal protein S25)
- RTN4 (reticulon 4)
- TUBA1B (tubulin alpha 1b)
- HMGB1 (high mobility group box 1)
- IMMP2L (inner mitochondrial membrane peptidase subunit 2)
- PHF14 (PHD finger protein 14)
- RPS28 (ribosomal protein S28)
- RPL27 (ribosomal protein L27)
- RPL7A (ribosomal protein L7a)
- TPT1 (tumor protein, translationally-controlled 1)
- ATP5F1E (ATP synthase F1 subunit epsilon)
- POLR2A (RNA polymerase II subunit A)
- RPL39 (ribosomal protein L39)
- RNF19A (ring finger protein 19A, RBR E3 ubiquitin protein ligase)
- MDM2 (MDM2 proto-oncogene)
- RPS15 (ribosomal protein S15)
- MORF4L2 (mortality factor 4 like 2)
- RPL27A (ribosomal protein L27a)
- CALM1 (calmodulin 1)
- MAP1B (microtubule associated protein 1B)
- MAN2A1 (mannosidase alpha class 2A member 1)
- SLF1 (SMC5/6 complex localization factor 1)
- CENPF (centromere protein F)
- PTGR1 (prostaglandin reductase 1)
- YWHAB (tyrosine 3-monooxygenase/tryptophan 5-monooxygenase activation protein beta)
- GNAS (GNAS complex locus)
